# MGS1470 Murine skel muscle 30mpkg prednisolone v WT E-MTAB-1765

Organism: Mus musculus
Source: Enrichr library SysMyo Muscle Gene Sets
Set type: genes differentially expressed in disease samples or models against controls
Resource: http://sys-myo.rhcloud.com/

Down-regulated or lower (191):
2900009J06Rik, 4930481A15Rik, 5031439G07Rik, A830052D11Rik, Abhd11, Ablim3, Ace, Acer2, Adamts5, Adamtsl1, Adgrf5, Adgrg1, Adh1, Aff1, Aldh9a1, Amigo2, Ankrd29, Ankrd9, Aqp1, Arl2bp, Arrdc2, Asb2, Bmal1, Bmper, C1qtnf12,
C1ra, C2cd3, Ca4, Calml4, Cars2, Cbr2, Ccdc28b, Cd74, Cfap52, Chodl, Cibar1, Cmtm7, Col15a1, Col1a1, Col1a2, Col3a1, Col4a1, Col4a2, Col4a3, Col4a4, Col4a5, Col5a1, Col5a2, Col5a3, Col6a1,
Col6a2, Col6a3, Coq10a, Cpeb1, Cracr2b, Crlf1, Dcxr, Ddit4, Dhrs11, Dmpk, Dnajb5, Dok7, Dusp6, Dusp7, Dut, Endog, Epas1, Esam, Fam107a, Fam124a, Fbln7, Fbn1, Fdx1, Flt1, Fmo1,
Fndc5, Foxo1, Gask1b, Gdf10, Glul, Gm11451, Gm16364, Gpihbp1, Gpr27, Gramd1a, Gramd2b, Gsto1, H2-Aa, H2-Ab1, Hacd1, Hddc2, Hfe, Hpcal1, Hpgd, Ifngr1, Ifngr2, Igdcc4, Itm2c, Itpr1, Kank3,
Kcnb1, Kcnj12, Klf13, Klf15, Klf9, Lama2, Ldhd, Lgals1, Lims2, Loxl2, Map3k6, Gck, Mast2, Mcf2l, Mertk, Metrn, Mlxip, Mmp2, Mpnd, Mylk, Nid1, Nkain1, Nmb, Npc1, Npdc1,
Nrep, Nt5dc3, Osbpl5, Otub2, Oxct1, P3h3, Pank1, Pcx, Pde2a, Penk, Pkp4, Plaat3, Pld1, Plin3, Plin4, Pnck, Pnkd, Rbp7, Ppic, Ppp1r3c, Prkcd, Prkra, Procr, Prodh, Prxl2b,
Ptprb, Pxdn, Rab7, Ramp2, Rap1gap2, Rasal2, Rasgrp2, Retnla, Rin3, Scara5, Scn2b, Siae, Slc16a3, Slc25a40, Slc35e4, Slc43a3, Slc7a8, Slc9a2, Smco4, Xdh, Sox18, Spns2, Srpx, Stx3, Sult1a1,
Tcf7l1, Tcim, Tfcp2l1, Tgfbr3, Thy1, Timp3, Timp4, Tlcd3b, Tmem52, Traf3, Trak1, Tril, Ucp3, Vldlr, Vwf, Zbtb16

Study: E-MTAB-1765
